CPC005 VCAP 24H-tropicamide-10.0
Homo sapiens, Enrichr library LINCS L1000 Chem Pert

Set type: genes differentially expressed after treatment with a drug or compound
Resource: https://clue.io/

Up-regulated or higher (15):
AKT1, ANKRD12, BNC2, BUB1, CD81, CDKN2D, CLEC16A, CRB1, CRYZ, DBP, EP300, GTF2E2, MPC2, NQO2, WASHC3

Down-regulated or lower (9):
FAM149B1, HNRNPA3, IL16, LYRM1, NHLRC2, OR10J1, PHC1, PTPN22, TM4SF1
